# BRD-A19500257_geldanamycin_A375_6.0_h_10.0_um

Organism: Homo sapiens
Source: Harmonizome dataset LINCS L1000 CMAP Signatures of Differentially Expressed Genes for Small Molecules
Set type: small molecule perturbation
Association: gene-small molecule associations by differential expression of gene following small molecule perturbation
Measurement: gene expression by L1000 assay

Increased expression (543):
1060P11.3 AARS1 ABCA1 ABHD4 ACOT13 ACTA1 ADA ADA2 ADH1B ADM AKR1C1 AKR1C2 AKR1C3 ALDH1A2 ALDH3A1 ALDH5A1 ALDH6A1 ALOX5AP ANG APOD AQP3 AQP4 ARHGEF2 ARHGEF4 ARMCX3
ASNS ASRGL1 ASS1 ATF3 ATF4 ATMIN ATP2A2 ATP2A3 B4GALT5 BAG2 BAG3 BASP1 BCAT1 BCL11A BCL6 BEX4 BLNK BSG C14orf132 C1QA C1QB C1S C3 C4BPA CA1
CA2 CACYBP CADPS2 CALR CAMK2N1 CANX CAPG CAPN6 CARS1 CASP7 CBS CCL18 CCNE1 CD14 CD163 CD52 CD55 CDK19 CDK2AP2 CEBPB CELF2 CHI3L1 CHI3L2 CHORDC1 CHST15
CITED2 CKB CLDN10 CLDN3 CLEC2B CLIP1 CLN5 CLU COBL COBLL1 COL3A1 COL4A5 COL5A2 COPA COQ8A CORO1A CPD CPS1 CRABP2 CREB3L2 CREG1 CRELD2 CRIM1 CRYAB CRYZ
CSRP1 CST3 CSTA CTSB CTSH CX3CR1 CXCL10 CXCL13 CXCL5 CXCL8 CYB561 CYB5R1 CYBA CYBB CYFIP2 CYTIP DCN DDIT3 DDX3Y DEFB1 DERL2 DES DHRS2 DLK1 DNAJA1
DNAJB1 DNAJB2 DNAJB4 DNAJB9 DNAJC12 DPYSL2 DST EAF2 EDEM1 EFEMP1 EFHD1 EGFR EIF1 EIF1AY EIF2AK3 EIF5A ELANE ELOVL5 EMX2 ENC1 ENO1 ENPP2 EPHB2 EPHX1 ESR1
ETNPPL EVI2A F2RL1 F3 FASN FBLN1 FBN2 FBP1 FBXO11 FCGBP FEZ2 FGB FGFR2 FGG FICD FKBP11 FLOT1 FN1 FOLR1 FTH1 FXYD3 G6PD GABARAPL1 GADD45B GALNT7
GAS6 GCLC GCLM GFPT1 GJA1 GLRX GLUL GNA15 GOLM1 GORASP2 GPER1 GPRASP1 GPRC5A GRB7 GRIA2 GSTA1 GSTZ1 GUSBP11 GUSBP3 H2BC8 HBB HCLS1 HEBP1 HEBP2 HERPUD1
HLA-DQA1 HMGCS1 HMOX1 HNRNPD HOPX HPGD HSP90AB1 HSP90B1 HSPA13 HSPA1A HSPA2 HSPA4L HSPA5 HSPA6 HSPA8 HSPB1 HSPB8 HSPD1 HSPE1 HSPH1 HTATIP2 HYOU1 ICAM1 IDH1 IER5
IGF2BP3 IGFBP2 IGHM IGHMBP2 IGKC IGKV1-5 IGKV4-1 IGL IGLJ3 IGLV2-23 IL1R2 IMPA2 INHBE IQCK IQGAP1 IRF9 IRS2 ISLR ITM2A ITPR1 JCHAIN KCNJ2 KCNMA1 KCTD12 KCTD5
KDELR3 KDM5D KLHL41 KLK10 KLK11 KLK5 KLK6 KLK7 KLK8 KRT13 KRT19 KRT23 KRT5 KRT6A KRT6B KRT7 LAMP3 LAMP5 LAPTM4B LCN2 LDB3 LGALS2 LIMCH1 LITAF LMO3
LMO4 LOC100505650 LPAR1 LTF LXN LY96 LYN LYZ MAGT1 MALL MAN2A1 MANF MAOA MAOB MAP1B MAP2K1 MAP7 MAPK13 MATN2 MB MBOAT7 MCTP1 ME1 ME2 MEF2C
MERTK MICB MIR22HG MLLT11 MLPH MMP1 MMP9 MOCOS MORC4 MS4A4A MS4A6A MSLN MSMB MSMO1 MSRB1 MT1E MT1F MT1M MTMR4 MTUS1 MUC16 MUC4 MUC5B MVP MYBPC1
MYC MYDGF MYO10 MZB1 N4BP2L2 NAGK NAMPT NANS NDRG1 NEB NETO2 NEU1 NIBAN1 NKX3-1 NNMT NOP53 NQO1 NRCAM NRGN NT5DC2 NUCB2 NUPR1 NXN OAT ODC1
P4HA2 P4HB PAPSS2 PBXIP1 PCBD1 PCK2 PCP4 PDE4B PDIA3 PDIA4 PDIA6 PEG3 PENK PERP PGGHG PHACTR2 PI3 PIK3C2B PIR PLA2G2A PLAAT4 PLAC8 PLD3 PLPP3 PLTP
PMP22 PNKP PON3 POU2AF1 PPBP PPIB PPP1R3C PRAME PRDX2 PRG2 PRSS8 PRTN3 PSAP PSAT1 PTGER4 PTGES PTP4A1 PTP4A3 PYCR1 QDPR QKI QPRT RAB15 RAD9A RARRES1
RASSF2 RGCC RGS1 RGS10 RGS2 RHOB RHOQ RNASE1 RNASE2 RNASE4 RNASE6 RNASET2 RPL38 RPS11 RPS6KA2 RRBP1 RTN1 S100A14 S100A8 S100A9 S100P SAT1 SCD SCGB1A1 SCGB1D2
SCGB2A1 SCGB2A2 SCN3A SCUBE2 SDF2L1 SEC24D SEC61B SEC63 SEL1L SEL1L3 SELENBP1 SELENOW SERP1 SERPINA1 SERPINB2 SERPINF1 SERPING1 SERPINH1 SFN SFRP4 SFTPB SFTPC SFTPD SGK1 SH3YL1
SHC1 SHTN1 SIK1 SLC1A3 SLC1A4 SLC24A3 SLC27A2 SLC2A10 SLC2A3 SLC30A1 SLC33A1 SLC35B1 SLC39A14 SLC39A8 SLC75A1 SLC7A1 SLC7A11 SLC7A7 SLPI SNCA SOD2 SORBS2 SOX9 SPARCL1 SPON1
SPR SPRED2 SRGN SRPRA SRPRB SSR4 SST ST18 ST6GALNAC4 STC2 STK17B STT3A SULT1A1 SV2C SYK TACC2 TALDO1 TDP2 TENT5A TFF3 TFPI2 THBS2 TMED10 TMED2 TMEM268
TMEM41B TMEM45A TNFRSF17 TNFSF10 TNNC1 TNNT1 TPD52 TPST2 TRA2A TRAM1 TRIB3 TRIM29 TSPAN13 TSPAN7 TSPYL5 TTC3 TTN TXN TXNDC15 TXNDC9 TYMP UAP1 UBE2J1 UCHL1 UCP2
UGDH UGT2B17 UNC13B USP3 VCP VSIG4 VWF WARS1 WDTC1 WFS1 WIF1 XBP1 XIST ZC3HAV1 ZNF165 ZNF331 ZNF451 ZSCAN18

Decreased expression (376):
A2M ABCC3 ACACB ACP5 ACTN4 ADD3 ADI1 ADIPOQ ADIRF AGTR1 AKAP12 AKAP8 ALB ALDH1A3 ALDOB ALOX5 AMIGO2 ANPEP ANXA10 APOBEC3B AREG ARG1 ARL4C ASPN ATF5
ATG3 ATP10A ATP1B3 AURKA AZGP1 BEX1 BHLHE41 BMP2 BST2 BTG1 CA12 CAB39 CADM1 CARHSP1 CAST CAT CCL5 CCN1 CCN3 CCND1 CCND2 CCNE2 CCNF CD200 CD24
CD36 CD47 CD58 CD59 CD8A CD9 CD96 CDC25B CDCA4 CDH2 CDKN1B CDKN2A CDV3 CEACAM1 CEMIP CEMIP2 CENPU CETN3 CHRDL1 COASY COL10A1 COL6A3 COPS7A CPB1 CPE
CREB1 CRISP3 CSGALNACT1 CSRP2 CST7 CTPS1 CTSW CXADR CXCL14 CYP1A1 CYP1B1 CYP26B1 CYP3A5 CYTL1 DCBLD2 DDB2 DDX17 DEPTOR DHRS3 DKK3 DLC1 DNM1L DPYSL3 DUOX2 DUSP6
EDNRB EGR3 EHD3 EIF2S3 ELK3 EMG1 EMP2 EPS8 ERBB2 ERBB3 ETS2 EXOSC4 F2R F5 FABP1 FABP4 FABP5 FAP FARP1 FBXO21 FCMR FHL1 FILIP1L FNBP1L FNDC3B
FOSB FRZB FST FUBP1 FZD6 FZD7 GAS1 GGH GMPS GOLGA8A GPX3 GRAMD1C GRB14 GREM1 GSN GSTM3 H1-0 H2AC6 H4C3 HDAC9 HES1 HEY1 HLA-DMA HLA-DPA1 HLA-DPB1
HLA-DQB1 HMGA2 HMGCS2 HOXA10 HOXA5 HOXB2 HOXB7 HOXC6 HSD17B11 IER3 IFI27 IFI44 IFI44L IFI6 IFIT1 IFITM1 IFRD2 IGF1R IGLL1 IGSF3 IL13RA2 IL1B IMPDH2 IRAK1 IRS1
ISG15 ITGAV JADE2 JPT1 KIF20A KIFBP KLF6 KNG1 KPNA2 KRT10 KRT14 KRT17 KRT20 L1CAM LAMB1 LEPR LGALS3BP LGR4 LPL LRRN3 LUC7L3 LYPD1 MAB21L2 MAF MAGEA3
MAGEA6 MALT1 MAPK1IP1L MBNL1 MCAM MCM3 MCM7 MEIS2 MET MFAP2 MGLL MIA MMP7 MOK MRPL12 MSH6 MX2 MYBL1 MYH10 NAV2 NDN NFIB NFKBIA NID1 NKG7
NKTR NMU NPTX2 NPY1R NR2F2 NREP NRIP1 NRN1 NTM NTS NUAK1 OGDHL ORC1 OSBPL10 OXA1L PARP2 PCK1 PCNA PDCD4 PDZRN3 PEG10 PER2 PGAM1 PHLDA1 PHLDA2
PIK3IP1 PLAGL1 PLAT PLCB4 PLIN1 PLK1 PLN PNMA1 PNMA2 POLR2L POSTN PPARG PPP2R5A PRKCI PROM1 PRSS23 PRSS3 PSRC1 PTCH1 PTGDS PTGER3 PTMA PTPRN2 PTPRZ1 PUF60
QPCT RAP2A RARRES2 RBP4 RELN RFX5 RGS5 RNF128 RNF43 ROBO1 RPA3 RPL36 RPS6KA1 RRAGD RRS1 RUNX3 S100A2 S100A7 S100B SCAND1 SCG2 SCML1 SDC2 SEMA3C SERPINA5
SFRP1 SGCE SH3BP4 SKAP2 SLC14A1 SLC38A2 SLCO3A1 SMAD3 SMARCA4 SNX7 SORL1 SOX11 SPINK1 SPINK2 SPOCK1 SPON2 SPRR1A SPRR1B SPRR2B SPRY2 SRPX SRSF1 SRSF5 STC1 STK17A
SULF1 TACSTD2 TCF4 TDRD12 TEX10 TF TFAP2B TFAP2C TFF1 TFPI TFRC TGFA TGFB1 TGFBI TGFBR2 THBS1 TIMM17B TIMM9 TIPARP TKTL1 TLCD3A TM4SF1 TM4SF4 TMEM106B TMEM165
TMPO TMT1A TNC TNFRSF21 TOX3 TRD TSPAN12 TSPAN4 TSPAN8 TUBB2A TUBB2B TUBB6 TXLNA TYRP1 UBE2E3 UGCG USP22 VAT1 VCAM1 VCAN VGLL4 VSNL1 ZFP36L1 ZFP36L2 ZHX2
ZIC1
